# CPC018 HEPG2 6H-ouabain-10.0

Organism: Homo sapiens
Source: Enrichr library LINCS L1000 Chem Pert
Set type: genes differentially expressed after treatment with a drug or compound
Resource: https://clue.io/

Up-regulated or higher (88):
AMPD1, ARID1A, ASS1, ACTL8, NRF1, ACO2, DPM2, CXCL13, ATP5PD, BMP3, ADCK2, GSDME, KCNS3, CCL18, BTD, IGFBP1, C6orf62, ABCA5, CHD8, HNRNPA3, ARHGAP25, C11orf71, CETN2, AAK1, KIF5C,
TGFB1, ATP5PO, GRM5, PAX8, SERPINA6, ADAMTS7, PDPK1, REX1BD, HDAC6, CA4, ADAM11, COQ8A, CISD1, ARHGAP35, DKK3, ANKRD10, CD163, FOXF1, TCF12, RMC1, NUP62, UBQLN2, ADRA2B, LHCGR, ATP2B1,
PPP1CA, HLA-DOA, AMPD2, LEPR, ZNF132, LAG3, EIF2S2, TAX1BP3, DEXI, TSKU, KIF15, EYA2, UTP14A, ADAMTS8, AGK, BET1, CSNK2A1, DDR2, GNG5, APOA1, ZNF821, CAND1, CARMIL1, KCNK1, HBB,
GCAT, ARHGEF7, CAND2, GYG2, CFH, CALU, CPS1, BHMT2, ADCYAP1, ICOS, COL11A1, ADRA2A, DPYSL4

Down-regulated or lower (65):
CD4, ABCG1, BCAP29, PGRMC1, CENPC, DICER1, FBXO11, ZNF586, CREBL2, MTHFD2, EPHA3, NR3C1, MCTP1, FHL1, TMEM109, DOCK6, CLEC2B, ADCY9, ALDOA, ATP6V1C1, HLTF, CYP2E1, RAB3GAP1, CEP97, GJB3,
IFT122, RELB, GPX1, CHIC2, ESRRA, DCAF6, FZD9, DNAH3, ABAT, HFE, LDLRAP1, EML3, CMAS, GNL3L, MELK, AGL, RPL18, CLEC16A, KXD1, C3, RASA1, C2CD3, CCP110, TERF2IP, FRZB,
RFC2, EIF5B, COPZ1, PPP1R14B, TAX1BP1, ZNF638, CD68, ALDH9A1, HUS1, HINT1, HSPH1, CLEC1B, ADI1, EDA2R, OR10J1
